Organism: Homo sapiens
Source: Harmonizome dataset Tahoe Therapeutics Tahoe 100M Perturbation Atlas
Set type: drug perturbation
Association: gene-drug perturbation associations by differential expression of gene following drug perturbation
Measurement: gene expression by RNA-seq

Increased expression (100):
HSPA5, RPS4Y1, ERO1A, HSP90AA1, PLOD2, PABPC1, DYNC1H1, TXNRD1, APP, PPP3CA, HSP90B1, FMNL2, MKLN1, ACTG1, GAPDH, CAVIN1, FLNB, EEF2, ZFAND3, YWHAE, PTK2, COPA, MACF1, CRIM1, ERBIN,
FOS, DOCK4, FGB, EIF4A3, ANXA1, TM4SF1, NEDD4L, ANXA2, RBM39, SPTBN1, ARIH1, USP3, KDM3A, NFAT5, SLC38A2, TBL1XR1, CYP1B1, CALR, AP2B1, WAC, RERE, UBR5, LDHA, HNRNPC, RBM25,
POTEF, SLC38A1, SIK3, EIF1, SMURF2, DDX5, ITGB1, IQGAP1, TRIO, GPRC5A, RICTOR, PUM1, TPD52, HNRNPU, TRA2A, VDAC1, RAB1A, SRGAP1, CYRIB, FAM107B, GLG1, DYRK1A, KHDC4, CFDP1, PPP2R2A,
RASAL2, FOSB, MTMR3, EXT1, PARD3, NOP58, CDKAL1, ABL2, WIPF2, UBAP2L, STAT3, FNBP1L, BIRC6, FTL, LPP, TPM3, BRD2, DST, SVIL, SEC31A, ANKRD11, HSP90AB1, MARCHF6, IFRD1, CYTH1

Decreased expression (100):
TMSB10, MT2A, PDE4D, PM20D1, RPLP1, RPS19, RPS2, RPS21, RPL23, AKAP12, WWOX, RPL19, RPS12, RPL37A, NR4A2, RPS29, RPL36, CYP24A1, RPS17, RPL28, RPS27A, RPS23, ATP5F1E, RPS27, RPS6,
RPS25, PITPNC1, RPL9, UQCRB, RPS8, PFN1, TFPI, RPS11, LGALS1, RPL36A, GRAMD1B, RPL18, PFDN2, ASTN2, ANKRD12, RPLP2, S100A11, SMOC1, RPS14, MKI67, RPL5, PSMA7, RPL12, UBXN4, COXFA4L3,
ROMO1, RPL27, RPL31, ARPC3, RPL32, DLGAP5, RAD51B, RPL37, RPL17-C18orf32, EPGN, PDE10A, RPL38, RPL35, RPS20, RPL36AL, RPS15, CKLF, EHBP1, PTMS, CENPF, UBA52, CNRIP1, LAMA5, PABPN1, CBX3,
SERF2, RPL21, RPS18, PPIB, RPS13, COX6C, PRKN, RSPO3, RPL23A, RPL30, ALCAM, RPL35A, MGST1, MT1X, CDCP1, MRPL33, EGR1, BPTF, PRELID2, ATP5MK, TCEAL4, GPC6, COX7C, AREG, SEMA3C

Set: Methylthiouracil_NCI-H2030
Methylthiouracil perturbation in NCI-H2030 cell line (Tahoe Therapeutics)
